# MGS1372 Murine male age12wk tib anterior post glycerol injection day21 v day3 GSE45577

Organism: Mus musculus
Source: Enrichr library SysMyo Muscle Gene Sets
Set type: genes differentially expressed in disease samples or models against controls
Resource: http://sys-myo.rhcloud.com/

Down-regulated or lower (211):
2600006K01Rik, Adam8, Adgrd1, Albfm1, Alcam, Aldh1a2, Ankrd66, Anln, Anpep, Por, Arhgap22, Arhgap39, Arhgef39, Asf1b, Atp1a3, Atp6v0d2, Atp9a, Aunip, Aurkb, Axl, B3gnt7, BC030867, BC034090, Birc5, Blnk,
Bub1, C1qtnf3, Ccl2, Ccl3, Ccnb2, Ccne1, Cd180, Cd300lg, Cd9, Cdc25b, Cdc25c, Cdca2, Cdca3, Cdca7l, Cdca8, Cdcp1, Cdk6, Cenpe, Cenph, Cenpi, Chil3, Ckap2, Ckap2l, Clcn5, Clspn,
Clu, Cnr2, Coro2a, Crip1, Csf2ra, Cstf3, Ctsb, Ctsz, Ctxn1, Dab2, Dbn1, Ddias, Def6, Dennd2a, Dnah11, Dok2, Drp2, Dusp9, Egfl8, Emp3, Entpd7, Ero1b, Espl1, F7, Fabp7,
Fam178b, Fbn1, Fen1, Fgf21, Fgr, Foxm1, Foxp3, Fxyd2, Fxyd3, Galc, Galns, Gas2l3, Gdf3, Gemin8, Gla, Gm13856, Gm20667, Gmfg-ps, Gpnmb, Gusb, Hacd4, Hck, Hebp1, Hey1, Hk3,
Hmga2, Hmmr, Hvcn1, Ifi30, Ifrd1, Igsf6, Il10rb, Il17ra, Il21r, Il33, Incenp, Isyna1, Itgax, Itgb2, Kcnn4, Kif22, Knstrn, Kntc1, Lefty1, Lig1, Lipa, Lrp3, Mal, Me2, Melk,
Metrnl, Mfap5, Mfsd12, Mfsd2a, Mmp8, Mpz, Msr1, Mxd3, Myo7b, Nags, Ncapd2, Ncapg, Ncaph, Ncf1, Nckap1l, Ncmap, Nhsl3, Npl, Npy, Nrcam, Olfm1, Opn3, Osm, Otulinl, Padi4,
Pbk, Pclaf, Pcsk9, Pdia6, Pik3r5, Pkib, Pld3, Plpp2, Mbp, Prr11, Psat1, Ptrh1, Pmp22, Qpct, Ranbp1, Rasgrp4, Rgcc, Rgs1, Rwdd2a, Scpep1, Serac1, Serpina3n, Spp1, Ska3, Slamf8,
Slc11a1, Slc25a13, Slc38a1, Slc66a3, Slc6a12, Slc7a4, Slc7a7, Lat2, Snhg26, Snx7, Acat2, Sod3, Spata2, Spdl1, Spsb4, Sptan1, Srd5a1, Ssbp4, Svbp, Syn1, Tacc3, Tent5c, Tfec, Tifab, Tlr13,
Tmem14a, Tmem40, Tnfrsf13b, Tnnc1, Togaram2, Trip13, Ttk, Uhrf1, Vav1, Vcan, Wdhd1

Study: GSE45577
